SOX17 OE HUMAN GSE10809 CREEDSID GENE 1272 DOWN
Homo sapiens, ChEA3 benchmark signatures

Content: genes that go down after a single transcription factor is knocked out, knocked down or overexpressed (GEO study)

Genes (336):
IPO7, SUMO1, MGST1, MMADHC, RAD51AP1, PARP1, ATP5F1B, DLGAP5, NDUFB5, C1QBP, PEBP1, POU5F1B, PSAT1, RPL36AL, SETP4, LDHB, MCM7, NDUFB1, CHCHD3, RFLNB, MAD2L2, BOLA3, MEG8, NPM1, MRFAP1,
RPL29, RPL26, CDKN3, SLIRP, PTPRZ1, EXOSC8, XPOT, MAT2B, NAE1, VRK1, SNRPF, CCT3, USP44, CKS1B, HSPE1, GNL3, EIF3M, CTBP2, PHC1, GAL, TET1, MSH2, GCSHP5, QARS, SNRPN,
PPM1B, PRIM1, C2CD5, LSM7, FZD7, CCT2, RAI14, RPL36A, RPL22L1, POU5F1P3, TXNDC5, CDC123, RNF138, LARS1, IRF2BPL, ANP32E, NAP1L3, DUT, CETN3, MCM3, SNRPA1, HSP90AB1, APELA, PFN2, PAICS,
CKS2, TMEFF1, NOP58, CDK2AP1, H3P6, RPA3, TERF1, ATIC, JTB, RSL24D1, HAUS1, LTA4H, TOMM5, CMSS1, HMGA1, SNHG1, DHX15, EIF3E, SUMO2, CRIPTO3, BUB1B, COX7C, GLO1, TOMM7, SPP1,
RPL24, TTK, DPYSL2, HMGB3, KARS1, RAB34, FGF2, PPP1CC, TMA7, ENOPH1, USP9X, TOMM6, LDHA, FBL, CYCS, LIN28B, PPIL1, RBPJ, BOD1, RAB13, MAD2L1, RCN2, YWHAG, RCC2, CYC1,
SNHG6, SERF1A, UQCRFS1, PPT1, SNRPD1, MAL2, MT-ND2, SSB, CNBP, ABRACL, DTD1, AARS1, MCM6, RPL4, ATP5PD, SALL2, TMEM126A, TARS1, TMEM167A, USO1, ZFAS1, MTHFD2, MIF, CENPW, DNMT3B,
CCNC, TMX1, HINT1, CMC1, SMS, EIF3L, COX7B, RAN, RUVBL1, UBE2E3, GARS1, PRPS1, SOX2, DPPA2, PDCD10, RRM2, NDUFS5, MRPL42, NUCLEOLIN, GMNN, SET, AASS, TRMT112, MRPL3, SERBP1,
COX7A2, UQCRH, SNRPB, PTTG1, HNRNPA2B1, GOT2, TMEM135, ERH, HAT1, CSE1L, SLC39A10, VASH2, MRPL16, IARS1, VCAN, DDX39A, RMI2, RPS14P3, SINHCAF, CCT7, EIF2A, CCNB1, DANCR, TFRC, PARK7,
ATRAID, ILF2, NANOG, DEK, EEF1E1, CDCA7L, PHGDH, SACK1D, PSMG2, SLC7A3, HMGB1, SNHG8, SNHG19, NOP56, TMSB15A, DPM1, TIMMDC1, POU5F1P4, SMIM26, SNURF, COXFA4, INTS13, ADH5, RUMY4, BEX1,
DAZAP1, CCNB1IP1, NAP1L1, MAPK6, TKT, ADSL, CHCHD1, CIAO2A, PHB2, CPSF3, THYN1, HSPA2, ZFP42, NHP2, AZIN1, PMAIP1, L1TD1, MIR1244-3, MRPL32, GULP1, ASNS, RPLP1, GGCT, BEX2, H2AZ1,
RPL14, TALDO1, MTHFD1, EEF1B2, GAS5, ATF4, HLA-DPB2, NACA4P, SRP9, PSMD14, SEPHS1, UCHL1, ABCE1, DEPDC1B, RPL39, NUP35, PPA1, TUBB2B, PSMA4, MRPS17, AFG3L2, UBA2, NTS, RPS25, NMU,
SF3B5, CAV1, PTGES3, APEX1, TXNDC12, ESRG, SS18L2, KDR, NOL11, CCT5, HMMR, CD24, RRAS2, CSRP2, MRPL36, NUP37, DPPA4, SNHG14, PTMAP5, PFDN4, KPNA2, VSNL1, DDX39B, DDX21, NME1,
UBE2S, FAM162A, PSIP1, PGRMC1, LSM6, HPRT1, FDFT1, PTMA, XPO1, SNRPG, SNRPD2, XRCC5, MDH1, NOP10, ARMCX2, MT-ND3, PCNA, GINS1, JARID2, WDR12, NSA2, EBPL, RND3, METAP1, HMGN3,
RFC4, CBR1, POLR2G, UGP2, NARS1, NAA50, RPL8, HK1, PABPC4, RPLP0P6, HNRNPC
